Organism: Mus musculus
Source: Enrichr library Gene Perturbations from GEO
Set type: genes differentially expressed after knockdown, knockout, mutation or overexpression of the named gene
Resource: http://www.ncbi.nlm.nih.gov/geo/

Up-regulated or higher (398):
Ppdpf Nr2f1 Cxxc5 Islr Abracl Postn Cdk4 Psat1 Rab5if Ppm1g Ezh2 Col1a2 Prelid1 Mfap2 Sumo3 Srm Uba2 Npm3-ps1 Lbh Krt8 Carm1 Cdh11 Dap3 Hnrnpa2b1 Tril
Arl2bp Fbn2 Zfta Pgam1 Psap Mtch1 Hdgf Prdx2 Cox4i1 Snrpf Akr1a1 Gm12508 Dnajc9 Col1a1 Fzd2 Timm13 Alad Gm5526 Uqcrc1 Eif2s3x Smarca4 Rpl19 Siva1 Kif26b Sparc Rplp0
Prmt1 Ruvbl2 Odc1 Tbrg1 Glrx5 Cox8a Tpi1 Actn4 ADSS Galk1 Isyna1 Marcksl1 Ppib Ndufs7 Ruvbl1 Mest Prpf8 Snrpa Tgfbi Tmem256 Tspan6 Fn1 Gpx4 Ccnd2 Ctbp1
Actr3 Cnih1 Xist Foxc2 Anxa5 Atp5f1a Rps2 LHFP Hoxc10 Nutf2 Wdr82 Aplnr Snrpb Eif3d Emg1 Rnps1 Papss1 Six2 Fat4 Sfr1 Sf3b3 Ddb1 Lgals1 Rpl41 Dnmt1
Mapkapk2 Penk Ugdh Timm23 Apex1 Tbcb LOC100047604 Cbfb Ppp1ca Rpl11 Atp5pb Nt5dc2 Rnf149 Ctxn1 Ctbp2 Nrp1 Pxdn Chd3 Gstm5 Dmac1 Sec61g Vim Selenop Gapdh Snx17
Paip2 Rprm Srrt Dut Gnb2 Gm16374 Ndn Rps8 Ttyh3 Ywhaz Tmem98 Gpx1 Cox7a2l Pkm Bri3 Rps18-ps6 Rnf187 Eif4a1 Lamp1 Tfdp1 Crym Aldh1a2 Rbbp4 Mgp Phlda3
Rpl28 Ctps1 Ptov1 Pdcd6 Ppp4c Vcp Tpm4 Vkorc1 Pgd Fnbp1l Sdhc Eif3b Wnt4 Cop1 Vps28 Igf2 Tpst1 Dad1 Pgls Dhrs3 Brk1 Nelfb Arhgdia H3f5 Idh3g
Ndufb4c Brd2 Capn6 Bsg Chtop Tle5 Tmem165 Pprc1 Tmco1 Aimp1 Tmsb10 Ociad1 Rpl36 Dennd5a Eif5a Prdx3 Ndufa3 Mta2 Pebp1 Eid2 Ubxn1 Tecr Rbp1 Mmp2 Igfbp4
Hba-x Sec13 Mtx2 Maged1 H2ax Hmga1b Psmd8 Eef1e1 Mlf2 Cks2 H1f10 Bex3 Mpnd Nptn Tead2 Alyref2 Uncx Crip2 Sp3 Ssrp1 Mrfap1 Cdh2 Snrnp27 Sar1a Rps16-ps2
Rack1 Pfn1 Serpinh1 Pnp Fth1 Naa38 Hunk Atp6v0c Naxe Capns1 Tspan3 Crtap B230214O09Rik Tsc22d1 Pabpc4 Larp1 Hmgb3 Ftl1 Cks1b Cdkn2d Mif Trim35 Saraf C1qbp Pabpn1
Mrps17 Eif1 S100a11 Rpl8 Tomm6 Phlda1 Fau Nnat Uqcr11 Qrich1 Hnrnpm Ybx3 Eif4a2 Gm8225 Rpl32 Fnta Csrp2 Septin9 Ifitm2 Ap2s1 Mcm7 Igfbp2 Puf60 Smim48 Polr2m
Ppid Rps10 Snai2 Atp1b3 Erdr1x Pfkl Ahcy Aprt Psmb6 Strn4 Ilk Ddah2 Vps72 Sfrp2 Utp3 Rcn2 Rplp1 Cct5 Eno1b Rplp2 Ywhae Hbb-b1 Csnk2b Lsm5 Prdx5
Polr1h Oat Zfp362 Plac8 Gcsh Selenow Txn2 Smyd2 Itm2b Hba-a2 Uqcrfs1 Cst3 Dctn2 Magoh Elovl5 Creg1 Eif3f Mdk Ssr3 C1qtnf12 Id1 Eif3k Smad4 Gna11 Flna
Tusc3 Polr2l Ndufs3 Mfap4 Pold2 Banf1 Hoxd10 Rps27l Trir Atp5f1b Hoxd11 Xrcc1 Nudc Anp32b Rps6-ps4 Ramp2 Cpsf1 Lsm2 Lig1 Eif1b Gng10 AU020206 Ifitm3 Tuba1a GM19558
Id3 Psmb5 H19 Gabarap Atp6v0d1 Bag6 Nap1l1 Myh10 Psmd14 Plagl1 Dcakd Ywhah Irf2bp1 Cct7 Eif4enif1 Tuba3a Bag1 Itm2a P4hb Rhob LOC100505088 Meis2 Gpi1 Rps9 Ube2c
Gga2 Xpo6 Dstn Trim28 Nop56 Sh3bgrl3 Pafah1b3 Eef2 Psmc5 Snu13 Strn3 Csnk1g2 Cnn2 Ap1m1 Col3a1 Plpp3 Tubb5 Cited2 Shisa3 Ptms Sptssa Phpt1

Down-regulated or lower (202):
1810009N02Rik 2310007O11Rik 4921519G19Rik Ago2 Aldob Alkbh5 Arglu1 Arhgap24 Armh2 Arpc2 Atp1b1 Atp5me Atp5pd B130021B11Rik B4galt2 Basp1 Ca2 Calm2 Calml4 Ccnd1 Cct2 Cdh1 Cdkn1c Cfi Chchd2
Cic Clu Col4a1 Cox6a1 Cox6b1 Cox7a2 Cthrc1 Ctnnb1 Cyb5a Cyp3a44 Ddx3y Dnase1l1 Dusp18 Dynlt1a E430024C06RIK Eef1a1 Eef1b2 Egfl8 Eif3e Emx2 Enpep Ero1a Evi5 Ezr Fbxw22
Fzd4 Gas2l3 Cycs Gm10268 Gm10269 Gm10709 Gm11847 Gm12191 Gm13430 Gm16409 GM19420 Gm3150 GM3601 Gm4076 Gm4354 Gm5805 Gm6402 Gm7536 Gsdme H2ac23 H2az1 H3f3b Hadh Hint1 Hmgcs1
Hnrnpa0 Hnrnpab Hsd3b4 Hsp90aa1 Hsp90ab1 Hsp90b1 Hyou1 Insig1 Itga6 Jag1 Kdelr2 Klhl9 Lgr4 LOC100044627 LOC100048552 LOC100503055 LOC100503721 LOC100504128 LOC100504854 LOC100504949 LOC100505062 LOC630855 Lsm3 Lsm7 Ly6a
Macroh2a2 Mdh1 Mdh2 Med18 Morf4l1 Morf4l1-ps1 Morf4l2 Naca Ndufa13 Ndufb11 Nop58 Oaz1 Pabpc1 Pam Pcnp Pcp4 Pdap1 Pdcd4 Pdzk1 Pgk1 Phldb2 Ppwd1 Prdx1 Prom1 Psma2
Ptges3 Ptma Ralbp1 Ran Rbbp7 Rbm45 Rbm47 Rilpl2 Rnaset2b Rp9 Rpgrip1 Rpl10a Rpl14 Rpl17 Rpl21 Rpl22l1 Rpl23 Rpl26 Rpl27a Rpl31-ps17 Rpl34 Rpl35a Rpl37rt Rpl39-ps1 Rpl4
Rpl6 Rpl7 Rpl9 Rps11 Rps14 Rps15 Rps15a Rps20 Rps24 Rps25 Rps27a Rps27rt Rps28 Rps29 Rps3a1 Rps4x Rps7 Sdc4 Sem1 Sephs2 Set Setd1b Smc4 Snrpd2 Sod1
Sostdc1 Sox11 Sp1 Srrm2 Srsf5 Sub1 Tbca Tceal9 Tcl1b3 Tfb2m Tma7 Tmbim6 Tmem52b Tspan13 Tuba1b Tug1 Ubb-ps Uba52 Unk Vdac3 Wt1 Wtap Ybx1 Zfp207 Zfp503
Zfp825 Zscan26

Gene set: Lhx1 NULL MUTATION - Ablation mouse GSE4230 sample 775
Study: GSE4230
